# BRD-K20755323_-666_EFO27_6.0_h_40.0_um

Organism: Homo sapiens
Source: Harmonizome dataset LINCS L1000 CMAP Signatures of Differentially Expressed Genes for Small Molecules
Set type: small molecule perturbation
Association: gene-small molecule associations by differential expression of gene following small molecule perturbation
Measurement: gene expression by L1000 assay

Increased expression (69):
- 1060P11.3
- A2M (alpha-2-macroglobulin)
- AKR1B10 (aldo-keto reductase family 1 member B10)
- AKR1C1 (aldo-keto reductase family 1 member C1)
- AKR1C2 (aldo-keto reductase family 1 member C2)
- AKR1C3 (aldo-keto reductase family 1 member C3)
- ANPEP (alanyl aminopeptidase, membrane)
- APBB2 (amyloid beta precursor protein binding family B member 2)
- ARHGDIA (Rho GDP dissociation inhibitor alpha)
- BTG2 (BTG anti-proliferation factor 2)
- CA2 (carbonic anhydrase 2)
- CALM3 (calmodulin 3)
- CEACAM7 (CEA cell adhesion molecule 7)
- CLEC2B (C-type lectin domain family 2 member B)
- CLIC4 (CLIC family member 4)
- COL4A5 (collagen type IV alpha 5 chain)
- CPA3 (carboxypeptidase A3)
- CPB1 (carboxypeptidase B1)
- CYTIP (cytohesin 1 interacting protein)
- DAB2 (DAB adaptor protein 2)
- DLK1 (delta like non-canonical Notch ligand 1)
- EMX2 (empty spiracles homeobox 2)
- ESM1 (endothelial cell specific molecule 1)
- FST (follistatin)
- FUT1 (fucosyltransferase 1 (H blood group))
- GNA15 (G protein subunit alpha 15)
- GNAS (GNAS complex locus)
- GRB10 (growth factor receptor bound protein 10)
- GUSBP11 (GUSB pseudogene 11)
- HBB (hemoglobin subunit beta)
- HMOX1 (heme oxygenase 1)
- HOMER3 (homer scaffold protein 3)
- HTATIP2 (HIV-1 Tat interactive protein 2)
- IGF1R (insulin like growth factor 1 receptor)
- IGHM (immunoglobulin heavy constant mu)
- IGKV1-5 (immunoglobulin kappa variable 1-5)
- IGKV4-1 (immunoglobulin kappa variable 4-1)
- IGLL3P (immunoglobulin lambda like polypeptide 3, pseudogene)
- IGLV2-23 (immunoglobulin lambda variable 2-23)
- IMPA2 (inositol monophosphatase 2)
- IPO13 (importin 13)
- JCHAIN (joining chain of multimeric IgA and IgM)
- KDM5A (lysine demethylase 5A)
- LRP2 (LDL receptor related protein 2)
- MAP7 (microtubule associated protein 7)
- MT1E (metallothionein 1E)
- MT1F (metallothionein 1F)
- MXI1 (MAX interactor 1, dimerization protein)
- MYO1D (myosin ID)
- MZB1 (marginal zone B and B1 cell specific protein)
- NFATC3 (nuclear factor of activated T cells 3)
- PAPSS2 (3'-phosphoadenosine 5'-phosphosulfate synthase 2)
- PLAGL1 (PLAG1 like zinc finger 1)
- POU2AF1 (POU class 2 homeobox associating factor 1)
- PRKCQ (protein kinase C theta)
- PTGS1 (prostaglandin-endoperoxide synthase 1)
- RASGRP1 (RAS guanyl releasing protein 1)
- RGCC (regulator of cell cycle)
- RGS1 (regulator of G protein signaling 1)
- SEL1L3 (SEL1L family member 3)
- SERPINA1 (serpin family A member 1)
- SNX13 (sorting nexin 13)
- SPINK2 (serine peptidase inhibitor Kazal type 2)
- SPRR1B (small proline rich protein 1B)
- TNFSF10 (TNF superfamily member 10)
- UGT2A3 (UDP glucuronosyltransferase family 2 member A3)
- VCAN (versican)
- VPS72 (vacuolar protein sorting 72 homolog)
- XIST (X inactive specific transcript)

Decreased expression (57):
ACTG2, ACTN1, AKAP12, APOD, AURKA, BASP1, BST2, CCN1, CCN2, CCNF, CHPT1, CHRDL1, CLGN, CNN3, CSRP2, CST1, CST4, CTNNB1, CYP1B1, DDX3Y, DHRS2, DKK1, EIF2S3, FBLN1, G0S2,
GEM, GPM6B, HMGCS1, HNRNPL, HOXC6, IFI6, JMJD1C, MAFF, MID1, MX1, NRN1, PDLIM5, PTMA, RARRES1, RELB, RPS4Y1, SFRP4, SLC5A6, SORBS1, SOX9, TFF1, TFF3, TGFBI, TGFBR2, TIMP4,
TMEM100, TNC, TNFRSF10B, TRIM2, UBE2S, ZBTB18, ZNF586
